Gene list: GSE220520_1_v_4_ethanol_mouse
Species: Mus musculus (genes given as human orthologs)
Database: Harmonizome dataset RummaGEO Drug Perturbation Signatures
Description: wild type etoh lps replicate liver strain c57bl/6 sex male vs fat1+/ etoh lps replicate liver strain c57bl/6 sex male (RummaGEO, )
Study: GSE220520
Link: https://rummageo.com/term-search?q=GSE220520
Set type: drug perturbation
Association: gene-drug perturbation associations by differential expression of gene following drug perturbation
Measurement: gene expression by RNA-seq

Increased expression (5):
- ERICH5 (glutamate rich 5)
- GPR62 (G protein-coupled receptor 62)
- NT5C1A (5'-nucleotidase, cytosolic IA)
- SHISA8 (shisa family member 8)
- SPMIP3 (sperm microtubule inner protein 3)

Decreased expression (2):
RNF208 E2F8
